# Genes Down-Regulated In Corticostriatal Projection Neurons Of R6/2 Vs WT PMID32681824

Organism: Homo sapiens
Source: Enrichr library HDSigDB Human 2021
Set type: gene signatures collected for Huntington's disease research
Resource: https://www.hdinhd.org/

Genes (1014):
RASL10A GSG1L CCDC3 KCNH5 FAM131A NAPB CALB1 EPHA4 STXBP6 KCNS1 FBXW5 DNAAF11 ACSL3 ZDHHC8 RNF39 STUB1 PI4KA DLGAP1 TMEM170B DBP CAMK1D INF2 PPP1R1A GDPD5 EFNA3
NRIP1 ARHGAP33 SEPTIN8 ARAP2 CKMT1B PEX5L GRIN2B NOAZFP CAMK1G GPR153 PDE1B RNF144A ASPH ADARB1 ZNF878 ARFGEF3 KAT14 WNT4 MYLK3 DOK4 NFIX MAPK11 SUSD2 TAFA1 ADAM19
PHACTR1 ENC1 FXYD7 PDZRN3 GPR26 MAPK10 FRMD6 JPH4 HRK TMEM132D TRAFD1 SYP YWHAH DGKZ H4C3 SEMA4A TRIM37 RFLNB PALM2AKAP2 SERPINB8 CCDC186 RSAD1 HCFC2 ATP5F1D ZNF365
RIPOR1 ARPP21 UTP15 MAPK6 FZD3 RASGEF1C SLC16A7 HERC6 FBXO41 ING2 APBB1 AKAP6 LPCAT4 ADCY1 FUT9 ETV1 UBA52 LYPD1 GRM3 DCAF7 ZMAT4 CNR1 PCDHA4 SRPK1 MAP1A
IGFBP7 FLRT2 ST6GALNAC3 HLF PRKCA NR1D1 FGGY AKAP5 TMEM38A QTMAN PHF14 PAMR1 SLC38A9 CINP TMOD1 PHTF2 TRAPPC12 PCSK1 FDFT1 SPCS3 MDGA2 RIN1 MEGF9 PPM1K SLC23A2
SERPINI1 NLK SMIM35 CAMK4 ARHGEF3 IFT20 LRRC20 HKDC1 GARNL3 UBE2V2 TRHDE KCNAB3 LAMP5 PLK2 MAPK4 ELAPOR2 TSHZ1 PER1 CALM2 SORT1 ATP2B2 SEPTIN5 CALN1 GPBP1 CD6
CXXC5 SELENOW MMD CBR4 CALHM2 ANKRD63 SULF2 PFKL HERC3 TFRC USP12 KCNC3 SBF1 PAFAH2 CMPK1 BTAF1 PAQR9 CCKBR NET1 ACAP2 EGR1 CDC27 SEMA7A FOXO1 ARNT2
PDE8B ZNF729 CATSPERZ GFRA2 TMEM178B FOXO6 LGI2 IVNS1ABP CCDC85A BAG1 PCP4 DENND11 ERC2 KDM7A INHBA CLASP2 USP16 ABI2 RAB3C NTM SPATA31F1 ARHGAP26 INSIG1 CA10 PTPRG
NIPA1 NSUN3 FOSL2 TAGLN3 TBL1XR1 RARA YBX3 SOX8 SAMD8 EPHA10 CCK SH3KBP1 TAOK1 LIN7B ENPP2 PCF11 H4C16 DIRAS2 PCMTD1 SNURF RAB11FIP4 CUX1 RBM5 SIX4 WWC1
COQ10B PDP1 RAB40AL RTN4R MAP3K5 LRRK2 KCNV1 ANKRD34A VAMP2 PCDH7 ST3GAL1 GPM6B ARPC3 ITPKA OPCML LRRC4 GGNBP1 CAMTA2 SMAD3 DDX6 TRIM9 RAB27B PHOSPHO1 SWI5 CACNB4
NCALD IGFN1 PDPK1 CAMKK2 CAMK2B DYNLL2 LZTS3 STRBP ING5 MMP17 STX1B RAPGEFL1 GUCY1A2 SLC2A14 SEPTIN7 SERTM1 NCDN RASAL2 LMO2 RSPO1 CYP26B1 GRK5 PPP1R1B CPLX2 ZBTB16
KCNK6 ENOX1 ELMO1 RHOB IGFBP4 KCNH7 PTPN4 ANO3 NPTXR EPHB3 TMEM132C EFCAB6 CRACDL RNF152 HNRNPDL RAMP1 BRINP1 DNAJC21 OXR1 WIPF3 PAK6 SLC25A25 DLGAP2 ALDH1L1 BBLN
PIP5K1C TTC39B TMEM64 ARC VAMP1 CBX6 PRADC1 ZNF703 GMFB MATN2 IER5L NPNT PPP3R1 RASSF3 ASPNAT DOCK4 LDHD EXTL1 UBTF OTUD4 SRSF5 USP2 IER5 RBMX IGFBP5
SLC30A2 FHAD1 PHYHIP TCAP FOXP1 HIPK4 MAST3 KRT12 TTC7B HRH3 ELAVL4 FSTL4 MAK SYNGAP1 ZFAND5 ATP2B1 SYT12 TUBA4A ERF DLG4 GPR158 RYR2 ATF6 STARD8 TCF4
NDRG3 MGLL GLUL UTRN TMEM44 SLC30A3 YTHDC2 CRIM1 CPEB4 FRAT2 TNIK MDGA1 LONRF1 CHGA NWD2 CNKSR2 PDE7B PITPNM2 ANK2 NRXN3 EML2 ASCC1 TMEM191B NECTIN3 PIK3R1
CA11 MSL1 ZNF827 KLHL24 CKMT1A TBPL1 AUTS2 CD34 ADAMTS1 TTLL7 PRMT8 SLC41A3 CAMK2A NEXN BAALC GRIA3 TLCD4 UBC CDKL5 SHANK1 FUBP3 KCTD6 RNF144B HTR1A RGS2
CREBZF SYT7 S100A6 BOK ACAP3 CBLN2 ZFYVE28 RASA3 ARHGAP10 CHN1 FSCN1 CYFIP2 KIF3C MAGI2 RCAN2 COPG1 FANCD2 UNC13A H4C14 TACC1 KBTBD11 ZNF112 POU6F2 ZBTB18 HS2ST1
BUB1B-PAK6 KCNC1 RFC5 BNIP3 LPGAT1 PLAG1 KCNA1 KLHL23 LY6E CUX2 CDK5R2 NUDT3 PDPK2P KLF9 RIMS1 GADD45B CAMTA1 EGR2 NPHP4 PMEPA1 RAPGEF5 NPAS4 CAMK2G MIDN NECTIN1
SLC2A3 CABLES1 PENK RASL11B CPNE1 LYNX1 BLOC1S1 OSBP2 HTT CDK17 EDF1 TMEM215 PVALB ATP6V1D PTPN3 NREP FBXW7 HDAC9 STARD4 GOLGA7B NOS1AP NOVA1 FGF12 GAS7 HRAS
RAP2B CACNA2D3 CRIP2 DKK3 HTR2A SLC39A10 TIPARP MXRA7 MTPN PADI2 NYAP2 LSM11 ACTR1B PSD3 CALM3 CPNE9 KLF10 LAMTOR5 PIGZ EEF1A2 ZNF91 CTNNA2 PDE1A TMEM198 DPY19L1
LMO4 TTC9B SKIL PIP4K2C AKT2 PIP4K2B DUSP3 ABR SPATA31F2P RORA DCLK1 ALOX12B FGF9 SOWAHA IRF2BP2 MAPKAPK2 PHLDA1 VOPP1 HECW2 HUNK WHRN SLC24A3 SEC14L1 GRAMD1B TMSB10
DOCK3 KCNA2 LDLRAD4 STMN4 RPH3A BTF3L4 SERF2 SYN2 FOXK2 STK32C SPRED1 GPD1 RAB40B KALRN RASGRP1 HIPK3 ZNF107 OGA RND3 SNRPN ST3GAL5 OGDH CDC123 DDIT4L ATAD2
EPOP DDX19A ARHGEF9 FAM43A HMGCR CTXN1 GALNT9 U2SURP SPATA2L CCND3 MTR CHRM1 SSTR2 RGS7 LRRC10B C1QL3 TMEM91 SREBF2 VSTM2L RIMBP2 UMAD1 FAM163B LDLR ITPR1 DAB2IP
KCTD4 TSPAN5 TMEM132B MNT NEUROD2 DAGLA TMOD2 CABYR ARHGEF15 ATP1A1 RAP2A PTMS NR4A1 SNRPD3 HOMER1 ZNF99 CA4 SORBS2 H4C15 PRRT2 ARF3 SLC8A2 MCHR1 CCDC71L DUSP18
FRAT1 PACSIN3 E2F1 PPP1R7 LYNX1-SLURP2 AZIN1 KCNK2 PLCB4 TRIB1 GABRD MDFIC2 IPO5 KCNMA1 TNNC1 PSD ZBTB44 ZBTB47 MYRIP PAK5 VXN PNISR FN3K PGM2L1 H4C11 GAD1
FKBP1A PHF13 COX7C ADARB2 SMIM13 KCNIP2 DMXL2 ACTN4 DUSP14 RAB40A HMGB3 LDHA H4C2 SLC29A2 AGAP2 SCAI MARCKSL1 BACE2 SNCA AXIN2 TTL TUBB3 DZANK1 GALNTL6 RBFOX1
DKKL1 DUSP7 DNAH7 TAMALIN CPNE8 OLFM1 PTMA ANKS1B CHD4 JUN ACKR3 MACIR MLF2 DNAH1 ITGAV GRIN2A SH3BGRL3 H4C12 TMEM191C PAK1 LRRC32 PREX1 WASF1 TOP2B CELF5
DDO H4C13 ARHGAP42 MADD EXT1 FGF14 ARPIN BRK1 FAM3C CDK19 RAP1GAP2 SPTY2D1 JSRP1 RAD50 PPP3CB RPL10A HDAC11 G2E3 S100B RGS7BP ENO2 PRPS2 KIAA1549L LINGO1 PHLDA3
TMEM121B NSUN6 LRATD1 RMND5A SOWAHB NAP1L1 KITLG EXPH5 RORB MIB1 DUSP6 FBXO32 RGS20 JCAD BEX1 VSIG2 RNF169 SCN4B WFS1 SLC24A2 HIVEP2 STRIP2 ETV5 MTHFD1L PIM3
CACNB3 DDN EGLN2 PPP2R2C BEX2 MED9 DDIT4 RPRML CNTNAP5 ADORA1 TMEM65 TAF6 LIN7A KRT222 CALM1 CTNND1 CAMK2N1 IFT122 CABP1 PLCXD2 TANC2 RBFOX3 OTOP2 TEF FOXO3
TBC1D30 PLXNA4 PTPRT SPRY2 H4C6 KCNAB1 NR3C1 ZNF208 KCNQ5 CDC42SE2 ABI3BP PPARGC1B ZBTB7C TPPP ACVR1B MB21D2 NRN1 ACVR1C AIFM3 CACNB1 PRSS22 ANKRD33B ARMC2 FKBP1C H4C9
GABRA1 SCUBE1 SFMBT1 KCNB1 SRCIN1 KCNQ3 SAMD4A PSD2 KCTD13 SYNE1 CDKN1A H4C1 CDKN1C MYO1B RELL1 RNF227 IGSF9B SLC17A7 TMEM132A TSPYL5 SESTD1 OSBPL1A CDC40 LRRC55 GUCY2GP
NDST3 ATP2A2 NAV3 PRR36 HEY1 WASL GABBR2 SLIT1 MYT1L TRIM8 RASGRF2 SPTAN1 CDK5R1 NR4A2 LASP1 SQLE H4C8 MYH10 DOCK7 ABLIM2 RGS16 RTN4RL2 HS6ST3 TRPV6 PRKCE
DDX19B PRKAR2B BTBD3 TRIB2 R3HDM1 SV2B RAB6B GPR88 GPCPD1 PAICS CADPS2 SMIM10L1 ZNFX1 DIRAS1 KCNH1 SEC22B ARPC4 EGR3 FBXL19 SYTL2 PRKCB CKB H4C4 NECAB3 STX16
DUSP1 NR4A3 MEF2C ARL4D FAM131B UNK PPP3CA MED1 COPS7B MAP9 KCNIP3 RAB1A LEMD1 MAPK1 KIF5C TTYH3 RPS6KA3 STAC2 BHLHE40 PSTPIP2 HPCAL1 OGDHL PPME1 NRGN DGKH
CORO1A DCP2 NAB2 ZBTB7A SLC4A10 UBB NPPC PGBD1 SNAP25 GALNT17 PLEKHO1 PLK3 IQSEC3 ZMAT2 RSPO2 EPHX4 MYO5A RGS8 NOL4 STX1A RBBP7 MEF2D ARHGEF25 H4C5 TERF1
PDE8A NAA50 WNT9A CNOT6 SBNO1 CBLN4 SGTB NPTX2 INKA2 RAB30 GRM4 PTN UBASH3B MMP15 FAT3 KCNJ9 RTN4 ZMYND8 HMGCS1 IQSEC2 RARS2 GUCY1A1 ROCK2 DIP2B PLCB1
FAM81A SLC4A4 HPCA GRM2 GAD2 CRY2 TSNAX ASAP1 CC2D2A LMTK2 BHLHE41 ARHGAP32 PITPNC1 MTFP1 INPPL1 NR1D2 ABHD2 TTLL11 GCNT4 XYLT1 SMIM7 RPS14 MPP2 OAS1 MARK2
CPNE5 KIAA1217 NUAK1 ASB11 SCN1B CCNT1 FBXO3 HOMER2 DLG1 ADRA1B CDH20 PPP6R1 TLCD3B ACYP1 AK5 KCNH3 KCTD1 EFHD2 SLITRK1 JPH1 DNAJB5 PURB HMGA1 NFIC EPHB6
NEGR1 DPP9 LIN7C CCL27 PGBD2 TP53I11 THSD7A NUMB MAT2B MYH7 RASD2 YPEL2 ZNF239 ARL5B PDYN STMN1 MICAL2 ARPP19 DPP8 MAPK9 NTRK3 ATXN1 NGEF RGS4 SLIT2
CIART TYRO3 CRYM ATXN7L3B CAP2 PIN1 SMG7 CACNG3 PURA MYL4 RCC1 GDA INPP4A PCSK2

Study: PMID:32681824
